Organism: Rattus norvegicus
Source: Enrichr library DrugMatrix
Set type: genes differentially expressed in rat or human cells and tissues after a compound
Resource: https://ntp.niehs.nih.gov/drugmatrix/

Up-regulated or higher (300):
A2m, Abcc2, Abhd14b, Acaa1b, Acaa2, Acads, Acox1, Acox2, Acsl4, Acsm2, Adh4, Adi1, Adora3, Agt, Ak3, Ak4, Akap4, Akr1c14, Akr1d1, Akr7a3, Alad, Alb, Amacr, Ang, Aox1,
Ap2m1, Apoa1, Apoa5, Apoc1, Apoe, Asgr1, Asgr2, Asns, Tat, Atp5f1c, Atp5f1d, Atp5mc1, Atp5mc2, Bach1, Banf1, Bnip3l, Bri3, Bsg, Btf3, C1qbp, Ca3, Capn15, Cavin3, Ccs, Cd14,
Cdc42, Cdip1, Cdo1, Cdv3l1, Cebpa, Cela1, Ces1c, Cfl1, Chd4, Chst10, Cldn3, Clu, Col18a1, Cox5a, Cpn1, Cpt1a, Crot, Crym, Csad, Csde1, Ctdsp1, Cyb5a, Cyp1a2, Cyp2c6, Cyp2e1,
Cyp4f6, Cyp51, Cyp7a1, Dazap1, Decr1, Degs1, Dgat2, Dhrs3, Dio1, Dsp, Eci3, Eef2, Ehhadh, Eif3g, Eif4ebp1, Emc3, Enc1, Enpp2, Ephx1, Exosc5, F5, Fabp7, Fads1, Fads2, Fcgrt,
Fgb, Fmo1, Fmo3, Fmo5, Foxa3, Furin, Gadd45a, Gamt, Gch1, Gck, Gclm, Gdf15, Ghdc, Gjb1, Glod5, Glyatl2, Gne, Gpat4, Grhpr, Grn, Gspt1, Gsta2, Gstm1, Gsta3, Gstt3, Hacl1,
Hadh, Hadhb, Herpud1, Hipk1, Hmga2, Hmgcr, Hmgcs1, Hnrnpk, Hpn, Hprt1, Hsd17b2, Hspa8, Hspb8, Icam1, Idi1, Il6r, Il6st, Inhbe, Jade1, Junb, Kcna2, Khk, Klf15, Klf9, Klkb1,
Kti12, Larp4b, Ldlr, Lgals8, Lrp1, Lrpprc, Lurap1l, Lyplal1, Macrod1, Mat1a, Mfsd2a, Mgat1, Mgat2, Mgat3, Mgst1, Mif, Mlycd, Mmp2, Mpp1, Mrps5, Msmo1, Mtarc1, Mtarc2, Mtss1, Mvd,
Mvk, Ndufa3, Ndufs7, Nedd4, Nherf1, Ninj1, Nit1, Nlgn2, Nop9, Npm1, Nptxr, Nr1d2, Nr1i2, Nr2f6, Nsdhl, Nudt4, Nupr1, Orai1, Orm1, P4hb, Pabir1, Pawr, Pbld1, Pcbp1, Pcsk6,
Pcyt2, Pdk2, Pdlim1, Pecr, Perp, Pfkfb1, Pgam1, Pgap6, Pgrmc1, Pigr, Pkdcc, Plbd2, Plg, Plpp2, Pnpla2, Polg2, Popdc2, Ppcs, Ppm1a, Prdx1, Prkd3, Prph, Psat1, Psma4, Psmd3,
Psmd4, Ptgr1, Pts, Pttg1ip, Pxmp4, Rab29, Rdh16, Retreg1, Retsat, RGD1561181, RGD1564906, RGD1565157, Rmnd5a, Rnase4, Rpl29, Rps11, Sars1, Sc5d, Scarb1, Scn4a, Scp2, Sds, Serpina3m, Serpina3n, Serpind1,
Sert1, Sh3gl2, Slc10a1, Slc22a1, Slc22a18, Slc25a10, Slc25a3, Slc25a33, Slc27a2, Slc2a2, Slc37a4, Slc38a2, Slc38a3, Slc3a2, Slc66a2, Slc6a13, Slco1a1, Slco2b1, Slpi, Smad5, Srm, Stbd1, Stmp1, Stradb, Tacr1,
Thada, Tmbim6, Tmem205, Tpt1, Trim28, Trir, Tsen34, Tsku, Tst, Txn1, Ugdh, Ugp2, UGT1A6, Urah, Uso1, Vps51, Wbp1l, Wbp2, Wfdc2, Xylb, Yars1, Zfp354a, Zfp36, Zfp598

Down-regulated or lower (300):
Cyp3a23-3a1, Cdh1, Pgk1, Mpc1, Cdh17, Cmbl, Trpm7, Kank1, Clns1a, LOC100125365, Prl3a1, Arl6ip5, Dpys, Rab17, C4bpb, Depp1, Atp5mc3, Rdh7, Cul3, Eif5, Atp5f1a, Auh, Pfdn5, Kdelr2, Sumo3,
Cpb2, Cbs, Acy1, Echdc1, Smim7, Nit2, Rps17, Rbbp6, Clec4f, Sult1a1, Pnrc2, Rack1, Ccdc126, Psma6, Tubb4b, Cdc50a, Acsl3, Ctla2a, Havcr1, Sdf4, Sult1e1, Itih4, Rpl23, Atp5mf, Smpd1,
Acadvl, Sult2a1, Rps3a, Pmvk, Nae1, Pon1, Tfrc, Trim5, Nnt, Cp, Nr0b2, Ankrd13c, Rab38, Tgoln2, Cmpk1, Akr1a1, Emc2, Isca2, Cth, Ldhal1, Pgrmc2, Tmed10, Gbe1, Uqcc2, Stac3,
St3gal6, Sdhb, Lgalsl, C1galt1c1, Hspa5, Egfr, Chmp5, Pcca, Tnfrsf9, Msrb1, Nrep, Dram2, Insig2, Cyp2a2, Dlc1, Srd5a1, Aadac, Dnase1l3, Map4k3, Apoa2, Haao, Cyp2f4, Ttc13, Chkb, Pdia4,
Micos10, Mrpl28, Lman1, Reep6, Gnmt, Rnf8, Ube2l6, Dhtkd1, Avpr1a, Uba2, Kcne2, Bckdhb, Apcs, Cavin2, Pah, Map2k5, Sqor, Aldh3a2, Comt, Hp, Adtrp, Babam2, Mal2, Vtn, Sdf2l1,
Tcp1, C3, Ndufb5, Cyp3a18, Itpa, C18h18orf32, Ola1, Bcap31, Dab2ip, RT1-Da, SULT1C1, Spcs3, Cycs, Slc39a8, Esd, Mst1, Carhsp1, Znrf1, Trappc13, Ptcd3, Osgin1, Enpp3, Pdia5, Fasn, Tbca,
Cd302, Sub1, Uqcrh, C2, Clpx, Cd74, Nfe2l2, Gc, Fetub, Arap1, Actl6a, Gda, Gckr, Arhgap8, Phb2, Rcbtb2, Rab11a, Dstn, Nipsnap1, Bkgd, Rnaset2, Mxd4, Gdi2, Tmed9, Rb1,
Rnf128, Atp5po, Pklr, Prodh2, Cops9, Cxcl12, Vegfa, Zfp36l1, Xpo7, Serpina3c, Ftcd, Pacc1, Selenof, Ahcy, Cyp2c22, Kdelr1, Rnf19a, Cisd1, Lamp2, Papss2, Ergic1, Tubb5, Tmpo, Nme2, Serpina10,
Enpep, Rpl10, Xpc, Manf, Zfand6, Sod2, C9, Clk4, Pnrc1, Cyp2c11, Rbis, Ndufa5, Tmed2, Rps19, Sorbs2, Rarres2, Lypla1, Vkorc1, Atp5pb, Rhoa, LOC120101643, Hsd17b6, Pccb, Ppa1, Tmem256,
Ran, Aadat, Hspe1, Cept1, G6pc1, Otc, Adh1c, Enpp1, Rps20, Fth1, Mtch2, Hebp1, Slc22a7, Stt3b, Cox7b, Hao2, Selenop, Pon2, Ints13, Bmal1, Rpl6, Anp32a, Fcna, Rmi1, Ccl6,
Gucy1b2, Ivd, Ibsp, Psmd6, Mogs, Marchf6, Dynlt3, Ssna1, Shfl, Prdx4, Upb1, Rida, Ubl3, Rbp1, G0s2, Dnajc15, Plpbp, Tyrobp, Tmem14c, Samm50, Rpsa, Rpl39, Clic2, Tmed7, Phlda3,
Csrp1, Prodh1, Mrps33, Tmem50a, Hnrnpm, Ldha, Rps6, Psma5, Ybx3, Slc19a2, Mbl1, Notch2, Gls2, Echdc2, Urod, Timm10, Azgp1, Pxmp2, Prelid1, Ndufb8, Tent2, Fabp1, Serp1, Diaph1, Rnls

Gene list: Tranilast-300 mg/kg in CMC-Rat-Liver-1d
